Set: A549 PCI-34051 10NM 72H
Species: Homo sapiens
Database: Enrichr library Sciplex Drug Perturbation Signatures 2025
Set type: genes differentially expressed after treatment with a drug or compound
Resource: https://jaspar.elixir.no/

Up-regulated or higher (500):
HNRNPLL, TRAM1, TOM1L2, HNRNPR, PLCB4, LPP, EREG, PGRMC2, MLLT6, ZBTB35, MTHFD2, FCGBP, TOP6BL, FGD6, TOR1AIP2, DAPK1, GLS2, IARS1, NR5A2, EHD2, POU2F1, EXOC6B, CHFR, EFNA5, SPACA6,
ZNF277, FAM193A, NIPBL, KANK1, PHF21A, SPG11, SYTL2, NAPEPLD, HMBOX1, SQSTM1, EXOC6, ARFGEF3, COL4A3, TGFBR3, ARIH1, PPP4R3A, ARHGEF12, COP1, PTPN12, EIF4G3, CHGB, AKR1B1, NF1, MYO1B, CERS6,
CSDE1, ACSL3, GNE, MTHFD1L, CDH17, SNX25, CFAP44, VAMP2, CPEB3, GPATCH8, SYBU, NTN4, TGFB2, AKR1C1, BAZ2B, RARRES1, MTFR1, PRKN, IGSF1, TBC1D8, BICDL1, TNFSF15, CLU, NBR1, CNNM1,
AP2A2, SLC35B4, BCL6, PTPRK, ULK4, HSD17B14, VPS8, TGIF1, CADM1, PHF20, ZNF207, ANKRD17, LGALS12, UBE2B, ERRFI1, IST1, PTPRJ, CTSD, UGDH, DNMT3A, NRG1, MAP3K10, RPS18, ABCC4, HSPA9,
GPRC5A, NDUFS4, CAMKMT, PCSK5, PPM1D, ZSWIM7, UBP1, PCNX2, RAB1A, DOCK4, RUFY2, UCHL1, FBXL17, ANKRD11, TAOK3, N4BP2L2, EHMT1, NQO1, OPHN1, CUX1, RSRC1, DRAM1, INO80D, TM4SF20, GSPT1,
FOSL1, ALG13, COL4A4, GCC2, METTL6, RB1CC1, SETBP1, ZNF212, DENND4A, CDR2, GAB2, SPINT2, ETNK1, TRIO, GCLM, NCEH1, WDFY2, BMP4, ATG10, IRAK2, ARGLU1, CAMK2D, GNB5, EPS15L1, HIF1A,
ARHGAP26, ETV4, USP53, BBS4, DPH6, GDF15, RNF145, ANXA1, PCED1B, CDC42BPA, BABAM2, BCAS3, PRKAR1A, RNASE1, RSRC2, CNTN1, WDFY1, UBXN4, HIP1, SYT1, TUBG2, CP, LURAP1L, DNPEP, GRB14,
SETD7, GALM, SENP2, ABCC3, CPSF7, PATJ, ELMO1, CNKSR3, SMIM14, RCAN3, RPL19, AK1, TAOK1, RERE, HIBCH, AIFM2, CDK13, CLIP1, TNPO1, STK39, ABCC2, FXYD2, ERLEC1, FMNL2, CNTNAP3B,
HECTD4, MELTF, ANXA13, MORF4L1, ESYT2, IER3, CALCOCO2, FBLIM1, CMTM6, EPHA2, CLIP4, ERBIN, MAPK8, FAM91A1, MYO9A, YARS1, ZFP36L1, WAC, FOXN2, AMIGO2, ARHGAP18, EDN1, CTPS2, FRMD3, ATP1B1,
ZBTB20, CUEDC1, RAB3GAP2, MBNL2, DSTYK, RIOK3, RFX3, LHFPL2, RNF41, ALCAM, ULK2, PLCXD3, TMEM248, INVS, PCDH9, HEATR5A, SERPINE1, MAP3K5, ZNF652, PEBP1, SLC30A9, ST8SIA4, ST6GAL1, EGR1, TAPBP,
KLF7, MED14, STAT3, DIAPH1, PRMT7, LRRFIP1, PTBP3, LOXL2, MGLL, INTS10, WDR11, XPNPEP3, SLC2A13, WDR44, PAIP2, THSD7A, TNKS2, MINDY3, ZKSCAN1, LIMA1, CACNA1D, PTGR1, ATRX, SECISBP2, LARS1,
MYADM, FBXO28, H2AC6, LIPH, PCNP, YLPM1, ZNF33A, USP25, TASP1, HDAC8, ARL15, CNTNAP3, SENP5, SATB2, NMT1, SMOX, CTPS1, ATM, FHIT, TXNL1, ARHGAP12, INTS14, ITCH, SAMD12, ARHGAP5,
NR1D2, AFF4, RNF215, SLC7A5, PCSK6, TFPI, CAPN8, PICALM, FAM114A1, KATNBL1, CYP24A1, YWHAZ, DIPK1A, MYL6, SLC7A11, ANK3, RIN2, PACS1, AVPI1, ARFGEF1, RAPH1, S100PBP, NIPAL3, WDR1, TBC1D23,
DSC3, CFDP1, ARL17B, NR2C2, RANBP10, ATAD2B, CPEB2, MARF1, SS18L1, ELOF1, TSG101, LRCH3, PIK3CA, TPD52L1, DNAH7, LRP12, TACC1, RBMS2, AKT3, IDI1, ARID2, SFTPA2, CALD1, SREBF2, GOLM2,
MNAT1, CCDC47, COL5A2, PSME4, ETF1, TANK, VPS13D, STK24, TNS3, BOD1L1, GNL2, C1RL, C5, ATP5F1E, RND1, LRMDA, IFT43, MBNL1, KDELR2, CWC25, DNAAF9, MUC5B, MAP3K1, PIR, AKR1B10,
ABCG1, VSIG10, PAQR5, CCNY, SET, ZFYVE9, CDC27, TNKS, NECTIN2, FBH1, PRRC2B, CYTH1, SUMF2, PI4KA, PON2, AGFG1, SH3KBP1, FMO5, PHYKPL, VGLL4, FRYL, NR4A1, RBM39, EARS2, ELF3,
RTN4, PLCE1, APP, LITAF, CST1, EHBP1, LAMP2, LRRFIP2, CYSTM1, BMPR1B, MYO15B, OGA, TIPARP, PPFIBP1, TPM4, TCP11L2, RALGAPA2, SPATA6L, NR6A1, PER2, TAF15, GOLM1, FOSB, HOMER2, NT5C2,
PCDHB16, EGFR, VAV3, EPRS1, PPARG, TFF1, KDM5B, SRPK1, RERG, OGDH, PPP1R21, TM7SF3, JUP, PDLIM1, CBR1, CARS1, GAK, MKLN1, HERC4, MFAP3, TCF12, KIDINS220, BCL11B, LRRC23, SERINC1,
TCF25, CDK19, FUT8, TNRC18, CRLF3, MDM2, MIPOL1, PRTG, SLC38A2, ZNRF1, DNAJC22, SINHCAF, FZR1, OS9, ADCY9, KCNT2, TSKU, NFE2L2, CLIC4, CSE1L, STRA6, CLIP2, MRPS25, ABL1, RNF213,
NPLOC4, VASP, GPX2, ST3GAL6, TET3, NFIA, UACA, NEDD4, SPECC1, MGME1, RHEB, SMOC1, PLPP1, TLN1, GSK3B, KATNAL2, AUTS2, SLC4A7, EPHX1, INTS4, PLOD2, CAMK2N1, TACC2, EFR3A, SOCS6

Down-regulated or lower (499):
GABRB3, ATE1, PRKCI, PDLIM5, NSD2, MAST2, CRTC3, RBM47, FADS2, FOXP1, TUBA1B, CPA6, PSMF1, MUSK, ACTR3, NAA15, SMG6, SHARPIN, FAF1, XPO1, SETX, TRPM7, MAGI3, GMPS, RPL28,
RC3H2, NFX1, HSPB1, ZMIZ1, SBNO1, CRIM1, CEMIP2, TRRAP, LATS1, NUP205, NCAPG, PPM1G, HACD2, SERPINA2, TKT, FAM107B, KMT2C, MYO10, RPS14, RAB10, IBTK, PPIA, SLC23A1, DCAF6, RRBP1,
DOCK1, GLIS3, AEBP2, PLD5, FNDC3B, VMP1, PDIA4, PBX3, AATF, HECTD1, CDC123, SH3RF2, EXT1, ANXA2, RAD51B, STRN, RALGPS1, ABHD12, RPS24, EIF4B, IGF1R, ACLY, MACROH2A1, UBB, SMC1A,
MASTL, ASAP1, STIL, CDKAL1, PUS7, NUMBL, KHSRP, CCAR1, PHACTR2, WDR43, DUSP16, KPNA4, MTCL1, GNPDA1, SLC12A2, ATP8B1, TPM3, IGFBP4, FANCI, CCNI, N4BP2, SYNE2, TATDN1, HSP90B1, ARID4B,
PTMS, TRIR, NSMCE2, RPL10A, EML4, KDELR1, MTUS1, TOMM40, PECR, SLC39A11, FGD4, MGST3, ENOX2, MAPK1IP1L, OSBPL10, TPI1, CDK6, MYO1E, SMAD6, TEAD1, SLC9A7, SEMA3A, MMS22L, CCDC88A, GPCPD1,
MUC5AC, ARHGAP21, PPP4R1, NCOA3, POTEF, PTGES2, CAMK1D, ACTN4, MTREX, TJP1, SBF2, ABTB2, USP15, ATG7, LANCL1, KCMF1, ITGB1, PTPRS, ANKRD27, RAD18, POLR2A, IGFBP3, NEDD4L, KIF11, THSD4,
FARS2, C2CD3, MLPH, LPGAT1, TOP2A, MICU1, USP9X, SMC4, GALNT15, TRIM28, ADAM10, PSD3, ERC2, RABL6, SP3, SLC49A4, PUM2, TSEN2, SAE1, TLN2, RPS29, FLOT2, RNF4, REPS1, RSBN1L,
DDOST, JPT1, PLIN3, KIF14, PTPRM, RBFOX3, CENPP, PRDX1, ASPM, CYFIP1, NRCAM, AKAP12, DHDDS, PTPN13, CMIP, ATAD2, PPP3CA, CLSPN, MYOF, UBE2E2, SYNCRIP, DYNC1LI1, ROCK2, CCT5, ALDH1A1,
KIF18B, RHPN2, FLVCR1, FLNA, PAFAH1B1, SLC19A1, CEACAM6, RACK1, HACD3, KIAA1958, MIS18BP1, YWHAE, RPL23A, XPR1, DIAPH3, CSNK2A2, EXOC4, MED13L, USP32, UBA6, PA2G4, AURKA, CAPNS1, PTRH2, SMAP1,
TMSB10, INTS9, REV3L, BICC1, LIMCH1, SLC35H1, RPL23, UBE2Q2, SLC16A4, NRAS, MTDH, GPRIN3, PUM1, CACNA2D1, MAP4K3, STK32B, LARP4B, COX8A, ANP32A, POLR2L, PRG2, SPTBN1, SLC45A4, DIP2B, CENPF,
FGG, DOCK5, AVL9, RPL3, LCLAT1, RPLP0, AGR2, RBM6, NLN, TASOR2, AGTPBP1, UBE2I, FBXO17, STYXL1, DENND5B, FUS, SMAD3, STRBP, MGST1, CA12, SMIM44, MACF1, ZSWIM6, GOSR1, EIF4G1,
GRAMD1A, RALY, MKI67, MTMR3, GTF2IRD1, FASN, CNTLN, POGZ, CDC42SE2, LRIF1, TENT4A, FANCB, SOAT1, PCYOX1, POLR3B, POLR1D, ASH1L, ATAD5, MRTFA, EPS8, PDE4D, DYNC1H1, SLC71A2, ASXL1, PARD3,
FAM222B, LMTK2, TMOD3, KYNU, DENND4C, LRRC58, MAP3K20, QTMAN, RNF216, DCAF7, RNF38, ATP2A2, PPRC1, MYH10, CSGALNACT1, YWHAQ, RPL30, ITGB5, WDR62, PDIA6, UBL4A, BRIP1, RPS23, NRP1, SMARCA1,
STX8, PTBP1, PRKDC, VPS72, DNAJC5, CEP128, NIBAN2, GPC6, TTI1, PKN2, POLK, RDX, ABHD2, ABCC1, RBFOX2, LOC112694756, FLNB, FOXJ3, ACAP2, SMG1, UBE2O, NUCKS1, ATP9A, PAPPA, BRCA2,
AKAP13, NEB, ORC4, PIK3C2A, LANCL2, NUP93, PFN1, NCOR2, PRPF40A, RREB1, AKR1C2, IPO7, MAP7, TCF7L2, CPLX2, ICE2, PTGES3, RBM3, FNDC3A, KRT8, IGF2BP1, SEMA3C, LASP1, GLI2, BBX,
SUCLG2, MCU, RPS11, PHPT1, TMEM87A, RPS3, RBM20, PLEC, SNAP25, PKM, YY1, SSR2, FNBP4, SIPA1L3, CLASP2, RPS5, CYP4F11, GCNT2, PPP1R12A, NAP1L1, RPS16, USP3, ARHGAP11B, GOLGA4, ELOVL6,
PDE8A, SNRPB, VPS35L, ZFAND6, MICAL3, DDX56, HM13, LRP8, KIF21A, PDE10A, BMPR2, IL13RA1, CTNNA1, RPL27A, AGAP1, NDC1, THADA, VCAN, SS18, VTA1, DCBLD2, ACOT7, NFATC2IP, SHANK2, KIF13A,
RBM5, SEMA4B, FOXK2, SND1, FTL, XRCC5, RBBP8, RPS6, JMJD1C, ATP2B1, PRKCA, AMBRA1, CNNM2, ROBO1, PTK2, ITGB4, RHOBTB1, ARFGEF2, VDAC2, RBBP4, KRT18, CBX3, NUAK2, SRGAP1, PDZD8,
TGM2, FILIP1, MLLT3, ZFR, SMYD3, CLTA, GATAD2A, WNK1, ZNRF3, PKP4, ANLN, BRCA1, GAPDH, RBM42, HELLS, LIN52, ADD3, PRC1, UTP20, XPO4, TGFBR2, NFAT5, PPP1R12B, MYO19, MAPK1,
RBBP7, GCLC, AKR1C3, VIM, BSG, CEP170, HJURP, PDE7B, RICTOR, ALDH3A1, SMARCC1, ATOSA, PDE4B, KDM3B, ENO1, WWC1, KAT6B, PHIP, RPL4, UBAP2, KRT81, PTPN11, MARCHF7, CORO2A
